PRISTANE 15979 mouse GSE17297 sample 3230
Mus musculus, Enrichr library Drug Perturbations from GEO

Study: GSE17297
Set type: genes differentially expressed after treatment with a drug or compound
Resource: http://www.ncbi.nlm.nih.gov/geo/

Up-regulated or higher (325):
Tmem176b, Nfkbia, Ifit2, Ccl8, Nrros, Ccl9, Ap2s1, Cxcl2, Arpc4, Lgals3, Rps18-ps6, AW112010, Csf1r, Slfn3, Rpl35a, Gm12508, Slfn2, Fcer1g, Ifih1, Cotl1, Ftl1, Arpc1b, Slfn4, Pnp2, Cndp2,
Ighg, Ctsc, Irgm1, Sec61g, Psma4, Efhd2, Serping1, Pira1, Chi3l1, Ly6a, Msr1, Tmem106a, Ncf1, Ly6c1, Stat1, Dtx3l, H2-Q6, Ccl12, Slpi, Gbp2b, Jchain, Ifi27l2a, Gm5805, Atp6ap2, Lgals3bp,
Hp, Oas3, Aif1, Pcolce, Nkain4, Igtp, Plin2, Serpinh1, Emp3, Gbp10, Psme2, Oas1a, Sdc3, Ifi47, Rcn3, Igkv6-23, Shisa5, H2-Q7, Pfn1, Ccl2, Pld4, F13a1, Ap2m1, Ifitm1, Rps3a1,
Igh-VJ558, Serpina3g, Itm2c, Adgrd1, Cd14, Ccl6, Irf9, C2, Pdpn, Rhog, Lilrb4a, Adam8, Ifit3, C3, Lgals9, Gda, Ccl7, Fcgr4, C3ar1, Snx2, Isg15, Slc15a3, Ms4a4c, Ptgis, H2-K1,
Tmem119, Rps5, Arpc3, Manf, Tgtp1, Psap, Cebpb, Isg20, Fcgr1, Rplp0, Parp9, Cd74, LOC100503055, Ifi211, Lrg1, Cd52, Tcirg1, Aprt, Selplg, Iigp1, Trim25, Ifi204, Gm6402, Rpl27a, LOC630855,
Actr3, Pnp, Fcgr2b, Cybb, Plac8, LOC100048552, Lcp1, Grn, Litaf, Clec7a, Hexb, B4galt1, Igkv8-30, Mpeg1, Wfdc17, Rpl28, Cfl1, Clec4d, Cd53, Col1a2, Sh3bgrl3, Xdh, Themis2, Fcgr3, Rhoc,
Cd5l, Cd44, Sat1, Ifi203, Ifi202b, Ifitm3, H2-M3, Gbp3, Serpina3n, C1ra, Clu, Capza2, Psmb8, Cldn10, Psme1, Rpl13a, Srgn, Oas2, Alox5ap, Fpr2, Rap1b, Hck, Iglc2, Rnf213, Col3a1,
Lyz2, Rpl35, Ifitm6, Ifi44, Ctsh, Ctsz, Plek, Clic1, Spi1, Psmb10, Adgre1, Samd9l, Rpl18a, Lst1, Ptma, Spcs2, Hspa5, S100a9, Cxcl12, Calr, H2-Ab1, Gpx1, Xist, Emilin2, Gm6788,
Lpxn, Plekho2, S100a8, Oasl1, Syngr2, Ms4a6b, H2-T23, Cbr2, Rpl34, Lcn2, Dmkn, Cxcl5, P4hb, Gm10269, Clec4a3, Rpl32, Rnase2a, Helz2, Tapbp, Il2rg, Timp1, Bhlhe40, Ifitm2, H2-T22, Cfp,
Hsp90ab1, Bst2, Gatm, Cd68, Rpl8, Npl, Itgb2, C1qc, Igkv15-103, Ppib, Hexa, Mrc1, Fxyd5, Rpn1, Gnb2, Ly86, Ifi35, Rnh1, Msn, Lyz1, Zbp1, Crtap, Xaf1, Cxcl10, Parp12,
Ptprc, Rnaset2b, Apobec1, Hspa8, Arhgdib, Psmb9, Acod1, Irgm2, Gbp2, Spp1, H3f3b, S100a4, Lipa, Nmi, Rtp4, Arpc2, Gbp7, Tceal9, Tmem176a, C1s1, Myrf, Ifit1, Irf7, Pcna, Fau,
Basp1, Fndc1, Rbp1, Rps8, Ifit1bl1, Gbp6, Nherf1, Folr2, Trim30a, Il18bp, C1qb, Zfas1, Col1a1, Oasl2, Smpdl3a, Usp18, Ly6e, C4b, Fcna, Lgmn, Gvin1, LOC100044627, Ctss, Cstb, Ifi30,
Ctsd, Arg1, Mndal, Capza1, Ms4a6d, Serpinb6a, Pla2g7, Saa3, Prr13, Rpl13, Ms4a6c, Irf1, Phf11d, Rpl36a, Rsad2, Klf2, C1qa, Ighg1, Tyrobp, Cd38, Rps14, Cyba, Tmsb10, Iglc3, Itm2a

Down-regulated or lower (275):
5430421B17, Abca8a, Acaa1b, Acaca, Acad11, Acadm, Acadvl, Acly, Aco2, Acp5, Acsl1, Actg2, Actn4, Adh1, Adig, Adipoq, Adipor2, Adissp, Agpat2, Ak2, Alad, Aldh1a7, Aldh6a1, Aldoa, Amy1,
Aoc3, Aox1, Ap3s1, Aplp2, Apoa1, Apoc1, Arxes1, Arxes2, Atp1a2, Atp5f1a, Atp5f1b, Atp5f1c, Atp5mc3, Atp5me, Atp5mj, Atp5mk, Atp5pb, Atp5pf, BB144871, BC094435, Bckdhb, Bkgd, Bnip3, Bscl2, C1qtnf12,
Ca3, Cat, Cav1, Cav2, Cavin2, Cd1d1, Cd59a, Cdo1, Cebpa, Ces1d, Ces1f, Cfd, Chchd10, Chpt1, Chst1, Cidec, Cmbl, Cnn1, Col4a2, Comt, Cox4i1, Cox6a1, Cox6b1, Cox6c, Cox7a2,
Cox8a, Cox8b, Coxfa4, Cs, Csde1, Scp2, Cyb5a, Cyc1, Cyp2e1, Dbi, Decr1, Defa-rs2, Defa31, Dgat1, Dgat2, Dpt, Dstn, Ech1, Echdc1, Eef1a1, Eif4ebp1, Elovl5, Enpep, Epas1, Ephx2,
Etfa, Etfb, Fabp2, Fabp4, Fabp5, Fads3, Fasn, Fdx1, Fgfrl1, Fhl1, Fitm2, Fmo1, G0s2, Gdf10, Ghitm, Ghr, Ginm1, Glb1l2, Glrx5, Glul, Gm13363, Gm16374, GM3601, Gm4076, Gm5526,
Gnai1, Gpd1, Gpihbp1, Gpx3, Gpx4, Gsn, Gsta4, Gstm1, Gstz1, H3f5, Hacd1, Hacd2, Hadh, Hadhb, Hba-a2, Hbb-b1, Hibadh, Higd1c, Hmgcs1, Hsd11b1, Hsd17b12, Hsd17b4, Idh3g, Ifi27, Inmt,
Insig1, Iscu, Itih5, Ldha, Lgals1, Lgals12, Lims2, Lipe, LOC100503721, LOC100505173, Lpin1, Lpl, Lrrc58, Ltbp4, MARC2, Mdh2, Mfng, Mgll, Mgp, Mknk2, Mlf2, Mmd, Mpc1, Myadm, Myh11,
Myl6, Myl9, Mylk, Nckap1, Ndufa1, Ndufa6, Ndufa9, Ndufb3, Ndufb6, Ndufb9, Ndufc1, Ndufs1, Ndufs2, Ndufv3, Neat1, Nnat, Npr3, Nudt18, Orm1, Ormdl3, Pank3, Pck1, Pcx, Pde3b, Pdha1,
Pdhb, Pdk4, Pebp1, Penk, Pgrmc1, Phlda3, Plaat3, Plagl1, Plin4, Pmpcb, Pnpla2, Pnpla3, Rbp4, Rbp7, Ppia, Prelp, Prkar2b, Prxl2a, Ptms, Ptp4a1, Tns1, Pygb, Pygl, Reep5, Reep6,
Retn, Retnla, Rgs5, Rras, S100a1, S100a11, Cd36, Scd1, Selenbp1, Selenop, Sfxn1, Slc1a5, Slc24a3, Slc25a1, Slc25a10, Slc27a1, Slc7a10, Smoc1, Sncg, Snrk, Acat2, Sorbs1, Sparcl1, Srebf1, Suclg1,
Sult1a1, Syap1, Tagln, Taldo1, Me1, Tecr, Thrsp, Timp4, Tkt, Tmem120a, Tmem120b, Tmem45b, Tpm2, Trappc6b, Trarg1, Trf, Tuba1b, Txnip, Uba52, Uqcr11, Uqcrb, Uqcrc2, Uqcrfs1, Vegfb, Ywhab
